Gene list: BRD-K58532728
Species: Homo sapiens
Database: Harmonizome dataset LINCS L1000 CMAP Chemical Perturbation Consensus Signatures
Set type: small molecule perturbation
Association: gene-small molecule associations by differential expression of gene following small molecule perturbation
Measurement: gene expression by L1000 assay

Increased expression (103):
CASP2, FDPS, CCNB1, IPO13, RPS25, HNRNPL, STT3A, DCAF4, EFR3B, GTF2H2B, DOCK5, COPG1, MDM2, GNL3L, ST3GAL1, SCD, STAT3, CARS2, PTPRS, TACC1, NUTF2, ELP6, LSS, UBQLN4, EBLN2,
NOCT, GINS4, VEZT, GGTLC2, TMEM63A, FADS1, CTNNB1, SLC12A2, HSD17B7, INSIG1, COLQ, HEG1, CISH, DHCR7, HP1BP3, PAIP1, SLC30A5, CNTN2, TCL1B, RPL14, RBM26, HFE, ATP8B1, OR10H3, ZNF217,
FAF2, ZFHX4, TACR2, HECW1, CAPZA1, CTIF, CCZ1B, TULP4, PDCL, RUNX1, CD47, ATG10, FAM168A, SH2D3C, FOXI1, P4HA2, CDKL5, ANKRD11, ZNF395, INO80D, TAF1, NUDT7, RUSC2, SERGEF, THRAP3,
PPFIA2, LDLR, MN1, PROSER1, OSBPL3, GPR12, TAS2R4, EIF3F, PRRG1, MECP2, POLR2J4, HNRNPUL2, PPP3R1, KDSR, FEZ1, VPS53, RBM4B, ERG28, RBBP5, ZNF335, SQLE, AREG, ASCL3, DIP2A, DCP1A,
GUSBP3, LPIN1, CMKLR1

Decreased expression (50):
- CHN1 (chimerin 1)
- TSPAN12 (tetraspanin 12)
- DYNC2LI1 (dynein cytoplasmic 2 light intermediate chain 1)
- BTBD3 (BTB domain containing 3)
- NDNF (neuron derived neurotrophic factor)
- TRAT1 (T cell receptor associated transmembrane adaptor 1)
- PAN2 (poly(A) specific ribonuclease subunit PAN2)
- SOSTDC1 (sclerostin domain containing 1)
- PCLO (piccolo presynaptic cytomatrix protein)
- IFT70A (intraflagellar transport 70A)
- ADGRL4 (adhesion G protein-coupled receptor L4)
- ADAMTS3 (ADAM metallopeptidase with thrombospondin type 1 motif 3)
- RASIP1 (Ras interacting protein 1)
- PXDC1 (PX domain containing 1)
- CX3CL1 (C-X3-C motif chemokine ligand 1)
- GLYR1 (glyoxylate reductase 1 homolog)
- TARBP1 (tRNA guanosine 2 -O-methyltransferase TARBP1)
- NDUFAF5 (NADH:ubiquinone oxidoreductase complex assembly factor 5)
- PARM1 (prostate androgen-regulated mucin-like protein 1)
- TXNDC9 (thioredoxin domain containing 9)
- SMPDL3A (sphingomyelin phosphodiesterase acid like 3A)
- ABCA3 (ATP binding cassette subfamily A member 3)
- ST3GAL6 (ST3 beta-galactoside alpha-2,3-sialyltransferase 6)
- UPF3B (UPF3B regulator of nonsense mediated mRNA decay)
- ENPEP (glutamyl aminopeptidase)
- ITPA (inosine triphosphatase)
- RND3 (Rho family GTPase 3)
- CRIP1 (cysteine rich protein 1)
- YBX2 (Y-box binding protein 2)
- AMT (aminomethyltransferase)
- DIRAS2 (DIRAS family GTPase 2)
- H2AJ (H2A.J histone)
- ABLIM3 (actin binding LIM protein family member 3)
- GOLM1 (golgi membrane protein 1)
- KAZN (kazrin, periplakin interacting protein)
- EFHC1 (EF-hand domain containing 1)
- CCDC198 (coiled-coil domain containing 198)
- BCCIP (BRCA2 and CDKN1A interacting protein)
- EXTL2 (exostosin like glycosyltransferase 2)
- ZDHHC6 (zDHHC palmitoyltransferase 6)
- NFATC3 (nuclear factor of activated T cells 3)
- CRIP2 (cysteine rich protein 2)
- PRKG2 (protein kinase cGMP-dependent 2)
- HHLA2 (HHLA2 member of B7 family)
- MLYCD (malonyl-CoA decarboxylase)
- NSMCE4A (NSE4A component of SMC5/6 complex)
- CRYM (crystallin mu)
- EMCN (endomucin)
- OLFM1 (olfactomedin 1)
- RPH3AL (rabphilin 3A like (without C2 domains))
